Gene list: Brimonidine_LS 180
Species: Homo sapiens
Database: Harmonizome dataset Tahoe Therapeutics Tahoe 100M Perturbation Atlas
Description: Brimonidine perturbation in LS 180 cell line (Tahoe Therapeutics)
Set type: drug perturbation
Association: gene-drug perturbation associations by differential expression of gene following drug perturbation
Measurement: gene expression by RNA-seq

Increased expression (100):
SLC12A2, CEMIP, ITGA6, TNS4, GPHN, RNF43, FAT1, CD46, NALF1, SLC7A11, CADPS, ABHD2, ARHGAP32, SLCO1B3, ITPR2, LRBA, KLF3, CDC42BPA, TRIM2, PPARG, PTEN, PRSS3, DSPP, TGFBR2, PTBP3,
PTPRR, KDM7A, TBC1D5, CDH17, FOXP1, ANK3, SCD, HSD17B12, MUC6, TMTC2, SPTBN1, NAALADL2, ITPRID2, NEBL, GPRC5A, ARL15, MBD5, MED13, RHPN2, RAB10, PRAG1, USP6NL, NFIA, PELI1, CALB1,
PRELID2, SMYD3, TMEM45B, ESYT2, SPRED1, SERINC5, ARHGAP26, ARID1B, ABHD17C, CTBP2, RALGAPA2, SYNGAP1, DPY19L1, ANXA2, LRCH1, BCL2L1, PLS1, AVL9, MGAT5, PATJ, UBE2H, PAN3, TBL1XR1, CDK6, INSIG1,
CD44, NPSR1, KMT2C, EIF4G2, ROCK2, PKP2, ARB2A, TSC22D1, ETNK1, MYOF, FTH1, WWC1, AGAP1, ZNRF3, SHROOM3, EIF4G3, GRIN2B, MICAL2, PTCH1, RREB1, GMDS, VDR, SETD5, ASPH, MED13L

Decreased expression (100):
TMSB10, HSPA5, PTMA, TPT1, GAPDH, RPS6, RPL35A, HSP90B1, RPS8, FTL, RPL34, RPS19, RPLP1, RPL23, VCL, RPL12, RPL26, ACTG1, RPL36, HSP90AA1, S100P, RPL9, RPL19, RPL31, RPS25,
HERPUD1, RPL37A, RPLP2, RPL11, RPS29, RPS23, RPS12, RPS27A, TPM4, RPL5, RPL32, S100A9, RPL28, S100A10, RPS3, EXT1, EIF1, RPS21, RPS24, RPS27, RPS13, RPL37, RPL13A, RPL8, RPLP0,
MT2A, GRB10, AGR2, RPS11, PIGR, RPS14, RPL35, RPL7A, RPS5, GFPT1, RPL7, TFF1, EMP1, RPS10, CD55, RPL18, ISG15, KLF6, RACK1, MBNL1, RPS16, COX4I1, S100A6, RPL17-C18orf32, ATF4,
RPS17, ERRFI1, ZC3HAV1, RPL27, MYO1E, CALR, RPL38, IER3, P4HB, GNAS, ANXA1, RPS20, CSTB, LGALS3, KLF5, USP53, ZSWIM6, DNAJC3, SLC38A2, RPL36A, LMNA, TXNIP, RIGI, RPL27A, RPL36AL
